Organism: Mus musculus
Source: Enrichr library HDSigDB Mouse 2021
Set type: gene signatures collected for Huntington's disease research
Resource: https://www.hdinhd.org/

Genes (716):
Hspb1, Cbln1, Irf2bp2, Chat, Atf6b, Foxj1, Tmc7, Gipc3, Igsf1, Gask1a, Ccp110, Hpgds, Il2rg, Sh3bgr, Olfm4, Ptprb, Cd14, Rgs4, Osmr, Fads2, Gprc5b, Pmepa1, Hpse, Nppc, Efhd2,
Mobp, Kcnj16, Ccr5, Npl, Abhd3, Rassf4, Igfbp5, Unc5b, Wnk1, Chodl, Sv2c, Tmem63a, Unc13d, Tlcd3a, Tnfrsf1a, Slc16a1, Smyd1, Cpne9, Paqr8, Metrn, Kcnk3, Epb41l2, Pglyrp1, Phlpp1, Itih3,
Cmtm5, Grid2ip, St3gal1, Tlr2, Ssc5d, Tmod1, Sh3pxd2b, Map6d1, Emp2, Abcc6, Cd44, Anxa4, Dhcr24, Mlxipl, Col6a5, Robo4, Gsg1l, Plpp3, Ets1, Prkch, Trem2, Nbl1, Pmp22, Fam186a, Igsf11,
Lgi4, Tagln2, Josd2, Vcl, Iglon5, Tmem132a, Lpo, Tmem229a, Gnal, Ntsr2, Arhgdib, Castor1, Dusp19, Tec, Tspan14, Dbi, Necab2, Gas2l1, Igfbp7, Kcns3, Neat1, Ccl3, Gjb6, Vsir, Atp13a4,
Igsf21, Aqp4, Adra2a, Foxf2, Slc11a1, Tgfbr2, Trim59, Tgfb1, Mmrn2, Cd63, Fa2h, Irf5, Trac, Med20, Litaf, Marchf11, Atp1b2, Ly86, Ttyh1, Rinl, Grn, mt-Atp6, Cd81, Hsd3b7, Cx3cr1,
Ahnak2, Lbx1, Ucp2, Erfl, Pm20d1, Ntrk2, Unc93b1, Fgfr2, Prss23, Cyth4, Tlcd1, Htr2a, Atp13a5, Apba1, Aspa, Card10, Gal, Glul, Rhbdl3, Kctd3, Mvd, Mt3, Lhx4, Farp1, Sla,
Vasn, Rhog, Abcc9, Lfng, Jaml, Ggta1, Adam17, Tnfaip8l2, Fdps, Ccdc3, Tmem198b, Grin2c, Podxl, Wfdc1, Helz2, Uts2b, Tyro3, Ptpn6, Nes, Sdf2l1, Spock2, Gal3st1, Dhcr7, Nefl, Fam20a,
Egflam, Kcnj14, Ak3, Susd2, Myh7, Xylt1, Adgre5, Cd34, Tbc1d10a, Kif1c, Etnppl, Tprkb, Padi2, Cd22, Tgm1, Arhgap11a, Def6, Dkk3, Kcnj10, Pltp, Kif5c, Slc2a1, Kazn, Adamts2, Gimap4,
Ptpn18, Unc13c, Bhlhe41, Tmbim1, Nr2f6, Mmp19, Arid5a, Slfn5, Itpr3, Nebl, Timp4, Slc7a10, Elf4, Pdgfb, Tent5c, Fgf11, Cldn11, C1qtnf5, Slc37a2, Fosl2, Adgrl4, Mcoln3, Sqle, Entpd2, Slc7a5,
Hexb, Cdc42ep2, Bace1, Msn, Ccdc187, Nr4a3, Arsg, Smox, Nrp2, Slc14a1, Slco1c1, Vwa1, Rnase1, Pcyt2, Rnf182, Rgs5, Dbh, Septin11, Cxcl12, Cst3, Ctsh, Capn3, Fads1, Ldlrap1, Jun,
Rasgrp3, Fcer1g, Gab1, Prom1, Emcn, Atp8b1, Stbd1, Tek, Slc18a3, Lxn, Eps8, Hmgcs1, Pitpnc1, Pnpla7, Itgb5, Prr18, Ndor1, Lrp4, Lsr, Vegfa, Pde8a, Lacc1, Clu, Gask1b, Gpr4,
Phkg1, Kcna2, Pnp, Cd68, Prkag3, Nos3, Qprt, Thrsp, Slc36a1, Cebpa, Enho, Rasip1, Inpp5j, Prdx6, Itpkb, Synm, Lmo2, Sdc4, Gpx3, Slc25a22, Steap3, Npas1, Papss2, Blnk, Mlc1,
Tmem47, Rimkla, Gfod1, Pik3c2b, Rab3b, Garre1, Notch4, Acss2, Adam19, Slc3a2, Ccdc78, Aspg, Hsd11b1, Ndrg2, Fcgr2b, Arap3, Tns1, F3, Crh, Rasd1, Arc, Hrh3, Sparc, Csf3r, Irx4,
Epha2, Lrrk1, Mdfic2, Cst7, Abi3, Msmo1, Tgfbr1, Tpbgl, Slc16a6, Ggt5, Acss1, Smtnl2, Pgm5, Gpr35, Asb4, S1pr3, Hexa, Pla2g6, Mid1ip1, Agt, St6galnac2, Sc5d, Itgam, F11r, Eng,
Cd109, Snx20, Pear1, Fabp5, Ahnak, C1qb, Cables1, Sbno2, Prrg4, Cd33, Ccdc190, Baalc, Arhgap36, Tlcd3b, C3ar1, Atf3, Ednrb, Klf10, Haus8, Entpd1, Cd48, Phox2b, Plod1, Prelp, Capg,
Mcam, Lgals3, Cd93, Gjc3, Igsf6, Srgap1, Tmem176a, Rbms3, Desi1, Spp1, Cpne2, Gls, Lzts1, Nwd1, Cyp26b1, Tie1, Csf1r, Stap2, Foxn3, Niban1, Gcnt2, Pdlim2, Tgfb3, Sox18, Cpd,
Idi1-ps1, Ptprc, Tst, Nfasc, Aldoc, Slc5a7, Ano3, Naprt, S100a10, Sema6d, Usp53, Itga1, Sema5a, Vstm4, Slc6a9, Als2cl, Tmprss7, Lair1, Anxa2, Ppard, Esam, Stat3, Rgcc, Sparcl1, Smad7,
Dnhd1, Dpf3, Ly6e, Myorg, Adgre1, Stard8, Tmem140, Gfap, Ldlr, S1pr1, Layn, Ston2, Cd53, Map7, Ppp1r1b, Slco2b1, Slc10a4, Slc7a11, St6gal1, Cd38, Sema7a, Nrbp2, Klk6, Abhd4, Marf1,
Eps8l2, Slc1a2, Slc15a4, Nsdhl, Mmd2, Stk32a, Vdr, Kif13b, Htr1d, Nnat, Tnfsf8, Kcnj2, Micall1, Slc4a4, Grin3b, Jcad, Tmem120b, Prss35, Nxph3, Eml1, Abcc12, Psmb9, Fnbp1, Cgnl1, Abhd6,
Erbb3, Pxdc1, Npr1, Tyrobp, Arhgef19, Pros1, Itgax, Tnxb, Mapkapk3, Pacs2, Sdk2, Irf8, Il33, Lcat, Ptafr, Rassf2, Appl2, Sfxn5, Myo5b, Gpr37l1, Pls1, Gpam, Oprd1, Ecel1, Dync1li2,
Sh3pxd2a, Egfr, Smo, Sppl2b, Icam1, Hcls1, Ushbp1, Pdyn, Abcc3, Tjap1, Pecam1, Ngfr, Col14a1, Grm4, Cldn5, Cbs, Stard9, C2cd4d, Qdpr, Tspan2, Laptm5, Fmnl3, Fgfr3, Tesc, Elovl7,
Ighm, Gamt, Clmn, Ncf2, Klhdc7a, Cd37, Dapp1, Lims2, Rida, Piwil2, Dock8, Prph, Dao, Inpp5d, Irag1, Map4k4, Slc14a2, Fstl1, Cipc, Slc1a4, Ocln, Myoc, Clec7a, Arhgef26, Mal,
Cripto, Pla2g7, Vxn, Mtss2, Atp1a2, Prima1, Icam2, Epn2, Nxph4, Igdcc4, Bicd2, Inf2, Eogt, Elovl1, Lrig1, Niban2, Tafa3, Arap1, Erbin, Tmem151b, Calca, Gna13, Nckap1l, Gpr139, Tulp4,
Gbx2, Aldh1a7, Dhrs3, Fam53b, Fam227b, Slc43a3, Adgrf5, Tril, She, Gpr34, Egfl7, Csdc2, Myo1f, Col27a1, Ablim1, Mmp15, Dmp1, Lcp1, Mmp12, Htra1, Pthlh, Tmem100, Mpzl1, Slc39a4, Septin1,
Slc29a4, Met, Serpind1, Rapgef5, Ier5l, Daam2, Elovl6, Paqr7, Gpr68, Scn4b, Golm1, P4ha1, Ttpa, Tinagl1, Soat1, Crhr1, Paqr6, Nhsl1, Cntf, Tbc1d16, Epx, Aif1, Cdc42ep4, Ctsz, Oplah,
Rhobtb1, Sorbs1, Ak4, C4b, Phox2a, Klf4, Slain1, Mdga1, Tgm2, Utrn, Tmem176b, Apcdd1, Nrarp, Plp1, Tnip1, Tpcn1, Rnf152, Atp8a2, Palm3, Pkp4, Lrrc8a, Ip6k3, Ypel2, Plau, Ddhd1,
Flt1, Pex5l, Hpgd, Pou2f2, Sox17, Ifi30, Gbp5, Nefm, Rbm47, Fblim1, Ppp1r3c, Stard4, Nos1, Rfx4, Lpl, Ppm1j, Coro2a, Lmx1b, Fjx1, Hcrtr1, Itgb2l, Apoe, Stoml3, Frmd8, Insig1,
Nuf2, Atp1b3, Lrrc75a, Fgfrl1, Mgat5, Cyyr1, Adamtsl2, Efhd1, Kcns1, Acsl6, Adamtsl4, Cideb, Cdh5, Clic1, Itga6, Rab7b, Slc6a2, Nrp1, Plat, Grm2, Aoc1l1, Gja1, Elovl5, Rcsd1, Acvrl1,
Wnt7b, Necap2, Ntrk1, Tmem39a, Caln1, Zdhhc22, Piga, Batf3, Kcnk13, Espl1, Ly9, Arhgap45, Serpinh1, Ampd3, Add3, Fxyd1

Gene list: Genes Up-Regulated In Pons Of 28 Week Old Atxn 1 154Q/2Q KI Mice Treated With ASO Vs Vehicle GSE114674
Study: GSE114674
